# CPC009 PC3 6H-BRD-K15716662-10.0

Organism: Homo sapiens
Source: Enrichr library LINCS L1000 Chem Pert
Set type: genes differentially expressed after treatment with a drug or compound
Resource: https://clue.io/

Up-regulated or higher (17):
- P2RY2 (purinergic receptor P2Y2)
- PTK2B (protein tyrosine kinase 2 beta)
- ARPP19 (cAMP regulated phosphoprotein 19)
- AASS (aminoadipate-semialdehyde synthase)
- GJB5 (gap junction protein beta 5)
- ARHGAP28 (Rho GTPase activating protein 28)
- ASAP2 (ArfGAP with SH3 domain, ankyrin repeat and PH domain 2)
- AFF1 (ALF transcription elongation factor 1)
- DLEC1 (DLEC1 cilia and flagella associated protein)
- TALDO1 (transaldolase 1)
- NEU2 (neuraminidase 2)
- WASHC3 (WASH complex subunit 3)
- SLC5A6 (solute carrier family 5 member 6)
- NOSIP (nitric oxide synthase interacting protein)
- ADH5 (alcohol dehydrogenase 5 (class III), chi polypeptide)
- APOE (apolipoprotein E)
- NOS3 (nitric oxide synthase 3)

Down-regulated or lower (6):
ITGB5 ANXA11 NRCAM NPM1 RPN1 PPP6R1
